Set: CRCGN011_HEPG2_24H:E18
Species: Homo sapiens
Database: Harmonizome dataset Carcinogenome Chemical Perturbation Carcinogenicity Signatures
Description: hydrazine sulfate 1.25 um perturbation at 24 h in HEPG2 (Carcinogenome)
Set type: small molecule perturbation
Association: gene-small molecule perturbation associations by differential expression of gene following small molecule perturbation
Measurement: gene expression by L1000 assay

Increased expression (54):
CYCS NFIL3 CXCL2 NR3C1 PPARG E2F2 INPP4B STIMATE PEX11A SSBP2 KCNK1 NMU YES1 GPER1 SPANXB1 PAGE1 NDUFS4 TMOD1 CNGA3 CETN3 LOC124908558 CMA1 BMPR1A SAGE1 PPP1R1A
COQ8A KPTN MYH13 SLC29A2 BIRC2 ZNF37A GAGE1 MBNL2 NMUR1 TNIP1 MEST PIH1D1 MCUB FAM53C PRELID3B MAGEA6 VPS28 NUP133 MELK SGCE WDTC1 TNIP2 GNGT1 SSX1 PPP4C
ZXDB NDUFA3 HOMER1 TRIL

Decreased expression (36):
IARS2 CHMP4B CCNB2 ITGAE NT5DC2 MRPS2 ST6GALNAC2 CNDP2 SLC7A5 TARBP1 OXA1L PCNA ID2 VDAC1 CD58 RNF167 SLC35F2 CCNL2 EMC9 ACAA1 ATP6V1D IDO1 EDEM1 DDX3Y CAMTA2
PPFIBP2 CPSF7 SGSH WDR73 EIF5 ZNHIT3 MAN1B1 TM9SF1 SMYD2 ST20-MTHFS DDTL
